CPC012 HA1E 6H-BRD-K94991378-10.0
Homo sapiens, Enrichr library LINCS L1000 Chem Pert

Set type: genes differentially expressed after treatment with a drug or compound
Resource: https://clue.io/

Up-regulated or higher (53):
- ACSF2 (acyl-CoA synthetase family member 2)
- ADCYAP1 (adenylate cyclase activating polypeptide 1)
- ADH5 (alcohol dehydrogenase 5 (class III), chi polypeptide)
- AP2S1 (adaptor related protein complex 2 subunit sigma 1)
- ARL6IP1 (ARL6 interacting reticulophagy regulator 1)
- ATP2A3 (ATPase sarcoplasmic/endoplasmic reticulum Ca2+ transporting 3)
- AURKA (aurora kinase A)
- BSPRY (B-box and SPRY domain containing)
- C11orf71 (chromosome 11 open reading frame 71)
- C5 (complement C5)
- CCL25 (C-C motif chemokine ligand 25)
- CEP104 (centrosomal protein 104)
- CEP72 (centrosomal protein 72)
- CEP76 (centrosomal protein 76)
- CFH (complement factor H)
- COPZ2 (coat protein complex I subunit zeta 2)
- CORO1A (coronin 1A)
- CRY2 (cryptochrome circadian regulator 2)
- CTF1 (cardiotrophin 1)
- CXCL2 (C-X-C motif chemokine ligand 2)
- DGCR11 (DiGeorge syndrome critical region gene 11)
- DICER1 (dicer 1, ribonuclease III)
- DPM2 (dolichyl-phosphate mannosyltransferase subunit 2, regulatory)
- ENSA (endosulfine alpha)
- FAM149B1 (family with sequence similarity 149 member B1)
- FASTKD5 (FASTK mitochondrial RNA regulator 5)
- FBXL12 (F-box and leucine rich repeat protein 12)
- FOXC2 (forkhead box C2)
- FPGS (folylpolyglutamate synthase)
- GPX2 (glutathione peroxidase 2)
- HGD (homogentisate 1,2-dioxygenase)
- HNF4G (hepatocyte nuclear factor 4 gamma)
- HOMER2 (homer scaffold protein 2)
- HSP90B1 (heat shock protein 90 beta family member 1)
- HSPH1 (heat shock protein family H (Hsp110) member 1)
- KCNK5 (potassium two pore domain channel subfamily K member 5)
- KIF5C (kinesin family member 5C)
- MELK (maternal embryonic leucine zipper kinase)
- MNAT1 (MNAT1 component of CDK activating kinase)
- PHGDH (phosphoglycerate dehydrogenase)
- PRCP (prolylcarboxypeptidase)
- PRELP (proline and arginine rich end leucine rich repeat protein)
- PTK2B (protein tyrosine kinase 2 beta)
- REG1CP (regenerating family member 1 gamma, pseudogene)
- SLC22A1 (solute carrier family 22 member 1)
- SMNDC1 (survival motor neuron domain containing 1)
- TAF4 (TATA-box binding protein associated factor 4)
- TJAP1 (tight junction associated protein 1)
- UBE2C (ubiquitin conjugating enzyme E2 C)
- UBQLN2 (ubiquilin 2)
- XYLB (xylulokinase)
- ZNF586 (zinc finger protein 586)
- ZRSR2 (zinc finger CCCH-type, RNA binding motif and serine/arginine rich 2)

Down-regulated or lower (35):
AGRN, AP1S1, AQP7, CCNH, CD68, CDC14A, CDC42EP4, CDK10, CHP2, COL4A3, COLGALT2, CYP2A7, DLK2, DYNC1LI2, EPS8, FKBP1A, FOXG1, FZD7, HBS1L, HESX1, ID4, IL12A, ITCH, KAT7, KAZALD1,
KHDRBS3, KIF18B, NAV2, OPLAH, PPIE, PPP2R5D, PRY, PTMA, TLE6, TMEM132A
